# CRCGN013_HEPG2_24H:A04

Organism: Homo sapiens
Source: Harmonizome dataset Carcinogenome Chemical Perturbation Carcinogenicity Signatures
Set type: small molecule perturbation
Association: gene-small molecule perturbation associations by differential expression of gene following small molecule perturbation
Measurement: gene expression by L1000 assay

DMSO perturbation at 24 h in HEPG2 (Carcinogenome)

Increased expression (21):
- UBQLN2 (ubiquilin 2)
- INTS3 (integrator complex subunit 3)
- HERC6 (HECT and RLD domain containing E3 ubiquitin protein ligase family member 6)
- STIMATE (STIM activating enhancer)
- SMARCD2 (SWI/SNF related BAF chromatin remodeling complex subunit D2)
- HLA-DMA (major histocompatibility complex, class II, DM alpha)
- KIT (KIT proto-oncogene, receptor tyrosine kinase)
- INPP4B (inositol polyphosphate-4-phosphatase type II B)
- MLLT11 (MLLT11 transcription factor 7 cofactor)
- CCL2 (C-C motif chemokine ligand 2)
- PAF1 (PAF1 component of Paf1/RNA polymerase II complex)
- CHMP6 (charged multivesicular body protein 6)
- P4HTM (prolyl 4-hydroxylase, transmembrane)
- TGFB3 (transforming growth factor beta 3)
- DYRK3 (dual specificity tyrosine phosphorylation regulated kinase 3)
- PMM2 (phosphomannomutase 2)
- RRAGA (Ras related GTP binding A)
- RRS1 (regulator of ribosome synthesis 1)
- TPD52L2 (TPD52 like 2)
- HLA-DRA (major histocompatibility complex, class II, DR alpha)
- APOL3 (apolipoprotein L3)

Decreased expression (23):
DHRS7 GNAS YTHDF1 FBXL12 FAIM DSG2 TM9SF2 TARBP1 SLC35F2 ALAS1 CRELD2 CAB39 FGFR4 TCTN1 LAGE3 SUPV3L1 IGF2BP2 RNF167 CDKN1B PKIG ZW10 CRK EBNA1BP2
